DLGAP5
Homo sapiens, Harmonizome dataset CM4AI KOLF21J CRISPRi Gene Perturbation Atlas

discs, large (Drosophila) homolog-associated protein 5.  (NCBI Entrez Gene Database, 9787)

Set type: gene perturbation
Association: gene-gene perturbation associations by differential expression of gene A following perturbation of gene B
Measurement: gene expression by RNA-seq

Increased expression (246):
SAMD14 ATP10B SH3RF2 CYGB VEGFD H1-1 CACNA1I ABRA MSX2 MASP2 ZNF441 FAM186B SOD3 ZBTB22 POU2F3 EGFLAM TAFA1 S100A2 H2BC14 ECT2L IFT70B CDC42EP1 PANO1 PCDHGB6 GCNT7
RAPGEF3 INO80B LOXHD1 CFAP126 TTF1 GOLGA3 RAI2 GLYAT ZEB2 PCDHB8 DNASE1L2 CDX2 BTC OR2A5 GZF1 SLC5A1 PRB1 SPINK6 ADGRE5 PLIN4 TGIF2LX DUSP15 TNS4 DOK7 LCN10
SMIM5 FABP12 TAS2R13 TAS2R19 TMC3 TDRD6 TRPV3 SERF1A GJB5 ADAMTSL5 SLC16A6 NEU4 GYPB C19orf38 TCAF2 SLC39A5 TMC2 OR1F1 SPATA31H1 GRAMD2A HAO2 TYROBP CLDN14 STX19 KLB
MYL10 ZNF705A OSTN HJV MARCHF10 DEFB131B LINC02560 C17orf114 C17orf113 SMIM45 H2BC12L H4C12 RHEX H3C4 CIMIP2B DYNAP MYO18B DNASE2B DOLK LDHAL6A MEOX2 LIX1 TNFRSF1B IRF8 TUBA3D
APC2 C1orf167 NHLRC4 AWAT2 GPR83 ARHGAP15 MON1A PGLYRP1 TMEM179 C1QTNF2 SLC45A2 REC114 LEF1 PTPRQ CYP27B1 NUTM2D P2RX7 NGF CFAP61 UTS2B FOXP2 TFAP2E TMEM132E KCNK2 CRYBA1
NBPF8 PLGLB1 MXRA5 IFI16 ALOX15B EPHA3 OR56A4 FRS3 PAG1 UTS2R OR56A3 GABRR2 PCDHA11 SERINC4 PRDM9 SERPINA5 CLEC4G CD248 PSKH2 FOXE3 CFI SST MALT1 LCNL1 SPATA9
CST1 EFCAB5 LYG2 ARHGAP20 DPRX DRD2 SLITRK4 LDHC SOST FXYD2 CD36 SPINT4 NLRP5 TM4SF19 FGL2 LAMB3 PRSS21 ADRA2A MYL3 DMRTB1 EVPL GOLGA8Q EVI2A PMCH EMCN
ERAP2 ADAM20 RTN4RL1 TRPM2 PENK OR52N5 NOS2 RNF222 ZNF750 ACTR3C SLC22A31 PTPN7 TMEM156 KLHDC1 MEIS2 SDSL LAT2 WNK1 ODAD3 THBS3 ZNF382 FAT2 AFAP1L2 PCYOX1 LIMS1
MAP3K15 APOBEC3F SCUBE2 C5orf58 AMPD2 ZNF841 NUDT3 NCR3LG1 KCNV2 PPP2CA CBR4 ADD1 LRRC66 BOP1 LONP2 STK26 PDZD11 TMEM250 LENG9 SLC25A53 PRDM15 CLVS2 FASTKD3 ZNF175 STK38L
GGA2 UBR3 SCRN3 ENTPD4 ARNT PCM1 TAF13 TMCO4 RIC8A GPR176 CABLES1 FREM2 LZTFL1 KLHL28 MAST2 RBM39 EIF2B3 GPBP1 PRMT2 RNF138 SFT2D1

Decreased expression (140):
- SEPTIN4 (septin 4)
- NTNG2 (netrin G2)
- STOX1 (storkhead box 1)
- HGF (hepatocyte growth factor)
- PRSS16 (serine protease 16)
- PLXNC1 (plexin C1)
- YPEL2 (yippee like 2)
- COPS5 (COP9 signalosome subunit 5)
- SBK2 (SH3 domain binding kinase family member 2)
- RASL12 (RAS like family 12)
- TSPAN31 (tetraspanin 31)
- GNG8 (G protein subunit gamma 8)
- HSPA12B (heat shock protein family A (Hsp70) member 12B)
- NPIPB6 (nuclear pore complex interacting protein family member B6)
- G0S2 (G0/G1 switch 2)
- C1QL1 (complement C1q like 1)
- TMEM114 (transmembrane protein 114)
- LRCH2 (leucine rich repeats and calponin homology domain containing 2)
- MGAT2 (alpha-1,6-mannosyl-glycoprotein 2-beta-N-acetylglucosaminyltransferase)
- SPAG1 (sperm associated antigen 1)
- SUMO4 (small ubiquitin like modifier 4)
- AGA (aspartylglucosaminidase)
- SNAI2 (snail family transcriptional repressor 2)
- CYP26A1 (cytochrome P450 family 26 subfamily A member 1)
- ISOC1 (isochorismatase domain containing 1)
- STXBP6 (syntaxin binding protein 6)
- ALG10 (ALG10 alpha-1,2-glucosyltransferase)
- TMEM200C (transmembrane protein 200C)
- SLC9A5 (solute carrier family 9 member A5)
- LRRIQ4 (leucine rich repeats and IQ motif containing 4)
- SLC5A10 (solute carrier family 5 member 10)
- FBLN7 (fibulin 7)
- DUSP9 (dual specificity phosphatase 9)
- HTR1D (5-hydroxytryptamine receptor 1D)
- CRTC2 (CREB regulated transcription coactivator 2)
- SHISAL1 (shisa like 1)
- DCX (doublecortin)
- GARIN1B (golgi associated RAB2 interactor 1B)
- H4C13 (H4 clustered histone 13)
- PCDHAC1 (protocadherin alpha subfamily C, 1)
- ADCY6 (adenylate cyclase 6)
- ZNF469 (zinc finger protein 469)
- GBX1 (gastrulation brain homeobox 1)
- EQTN (equatorin)
- TTC21A (tetratricopeptide repeat domain 21A)
- STAT6 (signal transducer and activator of transcription 6)
- SGPP1 (sphingosine-1-phosphate phosphatase 1)
- PAPPA2 (pappalysin 2)
- TNXB (tenascin XB)
- CRTAC1 (cartilage acidic protein 1)
- OLFML1 (olfactomedin like 1)
- AAR2 (AAR2 splicing factor)
- NPY5R (neuropeptide Y receptor Y5)
- CCDC110 (coiled-coil domain containing 110)
- AIFM3 (AIF family member 3)
- ZEB1 (zinc finger E-box binding homeobox 1)
- LMO2 (LIM domain only 2)
- ITGB4 (integrin subunit beta 4)
- C1orf202 (chromosome 1 open reading frame 202)
- COX11 (cytochrome c oxidase copper chaperone COX11)
- TMEM59L (transmembrane protein 59 like)
- DNAH17 (dynein axonemal heavy chain 17)
- PRDM11 (PR/SET domain 11)
- POLD2 (DNA polymerase delta 2, accessory subunit)
- NUDT8 (nudix hydrolase 8)
- TRMT61A (tRNA methyltransferase 61A)
- FBXO31 (F-box protein 31)
- PPP4R4 (protein phosphatase 4 regulatory subunit 4)
- ZNF761 (zinc finger protein 761)
- ARVCF (ARVCF delta catenin family member)
- RNF6 (ring finger protein 6)
- SPDYE12 (speedy/RINGO cell cycle regulator family member E12)
- ADRA2C (adrenoceptor alpha 2C)
- KIFAP3 (kinesin associated protein 3)
- NLGN3 (neuroligin 3)
- PRC1 (protein regulator of cytokinesis 1)
- QPCTL (glutaminyl-peptide cyclotransferase like)
- TMEM140 (transmembrane protein 140)
- LRRC8A (leucine rich repeat containing 8 VRAC subunit A)
- KHK (ketohexokinase)
- TRAF3 (TNF receptor associated factor 3)
- RCOR1 (REST corepressor 1)
- RBM22 (RNA binding motif protein 22)
- CDPF1 (cysteine rich DPF motif domain containing 1)
- SAP25 (Sin3A associated protein 25)
- STAT5A (signal transducer and activator of transcription 5A)
- IKZF1 (IKAROS family zinc finger 1)
- SERHL2 (serine hydrolase like 2)
- MEAK7 (MTOR associated protein MEAK7)
- WDR4 (WDR4 tRNA N7-guanosine methyltransferase non-catalytic subunit)
- ATF7 (activating transcription factor 7)
- THSD7B (thrombospondin type 1 domain containing 7B)
- COMMD8 (COMM domain containing 8)
- SHKBP1 (SH3KBP1 binding protein 1)
- ANTXR2 (ANTXR cell adhesion molecule 2)
- ERCC6 (ERCC excision repair 6, chromatin remodeling factor)
- RPRM (reprimo, TP53 dependent G2 arrest mediator homolog)
- C2orf92 (chromosome 2 open reading frame 92)
- MEF2B (myocyte enhancer factor 2B)
- TNK1 (tyrosine kinase non receptor 1)
- APBA3 (amyloid beta precursor protein binding family A member 3)
- EBLN2 (endogenous Bornavirus like nucleoprotein 2)
- DEAF1 (DEAF1 transcription factor)
- MTG1 (mitochondrial ribosome associated GTPase 1)
- COL11A1 (collagen type XI alpha 1 chain)
- PTPN2 (protein tyrosine phosphatase non-receptor type 2)
- SLC33A2 (solute carrier family 33 member 2)
- CDCP1 (CUB domain containing protein 1)
- TTLL12 (tubulin tyrosine ligase like 12)
- RUBCN (rubicon autophagy regulator)
- COL23A1 (collagen type XXIII alpha 1 chain)
- ZNF322 (zinc finger protein 322)
- SF3B5 (splicing factor 3b subunit 5)
- MIOS (meiosis regulator for oocyte development)
- RPP25L (ribonuclease P/MRP subunit p25 like)
- PIR (pirin)
- CLPTM1 (CLPTM1 regulator of GABA type A receptor forward trafficking)
- PWWP2A (PWWP domain containing 2A)
- PPP3CC (protein phosphatase 3 catalytic subunit gamma)
- PUSL1 (pseudouridine synthase like 1)
- TJAP1 (tight junction associated protein 1)
- DLGAP5 (DLG associated protein 5)
- MBLAC2 (metallo-beta-lactamase domain containing 2)
- NOP53 (NOP53 ribosome biogenesis factor)
- TRMT9B (tRNA methyltransferase 9B (putative))
- EIF6 (eukaryotic translation initiation factor 6)
- ZMYM3 (zinc finger MYM-type containing 3)
- PDE6B (phosphodiesterase 6B)
- CTNNA2 (catenin alpha 2)
- GRHL2 (grainyhead like transcription factor 2)
- EXTL3 (exostosin like glycosyltransferase 3)
- IRAK1BP1 (interleukin 1 receptor associated kinase 1 binding protein 1)
- PCNX2 (pecanex 2)
- SPRY2 (sprouty RTK signaling antagonist 2)
- CALM3 (calmodulin 3)
- TLE4 (TLE family member 4, transcriptional corepressor)
- INTS3 (integrator complex subunit 3)
- SESTD1 (SEC14 and spectrin domain containing 1)
- NDUFB11 (NADH:ubiquinone oxidoreductase subunit B11)
- HDDC2 (HD domain containing 2)
